Gene set: vinpocetine-3174
Species: Homo sapiens
Database: Harmonizome dataset CMAP Signatures of Differentially Expressed Genes for Small Molecules
Set type: small molecule perturbation
Association: gene-small molecule associations by differential expression of gene following small molecule perturbation
Measurement: gene expression by microarray

Increased expression (99):
- VPS53 (VPS53 subunit of GARP complex)
- KRT15 (keratin 15)
- KIF25 (kinesin family member 25)
- LMF2 (lipase maturation factor 2)
- MIR9-1HG (MIR9-1 host gene)
- MIA2 (MIA SH3 domain ER export factor 2)
- VRTN (vertebrae development associated)
- CYP17A1 (cytochrome P450 family 17 subfamily A member 1)
- SNTA1 (syntrophin alpha 1)
- F5 (coagulation factor V)
- GJB3 (gap junction protein beta 3)
- GRM8 (glutamate metabotropic receptor 8)
- FKBP10 (FKBP prolyl isomerase 10)
- CLTA (clathrin light chain A)
- TTLL5 (tubulin tyrosine ligase like 5)
- PREX2 (phosphatidylinositol-3,4,5-trisphosphate dependent Rac exchange factor 2)
- HAMP (hepcidin antimicrobial peptide)
- VWA5A (von Willebrand factor A domain containing 5A)
- WDR4 (WDR4 tRNA N7-guanosine methyltransferase non-catalytic subunit)
- NT5M (5',3'-nucleotidase, mitochondrial)
- SPIB (Spi-B transcription factor)
- SYMPK (symplekin scaffold protein)
- AFF1 (ALF transcription elongation factor 1)
- LARP7 (La ribonucleoprotein 7, transcriptional regulator)
- RPL35A (ribosomal protein L35a)
- AKAP8L (A-kinase anchoring protein 8 like)
- ATP8B2 (ATPase phospholipid transporting 8B2)
- ELOVL5 (ELOVL fatty acid elongase 5)
- GSDMB (gasdermin B)
- B4GALT6 (beta-1,4-galactosyltransferase 6)
- MEF2C (myocyte enhancer factor 2C)
- IL1RAPL2 (interleukin 1 receptor accessory protein like 2)
- AKR1C4 (aldo-keto reductase family 1 member C4)
- CDC42EP1 (CDC42 effector protein 1)
- IGHD (immunoglobulin heavy constant delta)
- TRPM8 (transient receptor potential cation channel subfamily M member 8)
- DMP1 (dentin matrix acidic phosphoprotein 1)
- HOXA10 (homeobox A10)
- TRIP11 (thyroid hormone receptor interactor 11)
- FH (fumarate hydratase)
- MSR1 (macrophage scavenger receptor 1)
- GLUD2 (glutamate dehydrogenase 2)
- EHD1 (EH domain containing 1)
- PTGIS (prostaglandin I2 synthase)
- CDCP1 (CUB domain containing protein 1)
- SNAP25 (synaptosome associated protein 25)
- MYOT (myotilin)
- ZNF506 (zinc finger protein 506)
- CDC14B (cell division cycle 14B)
- NEURL1 (neuralized E3 ubiquitin protein ligase 1)
- ATP8A2 (ATPase phospholipid transporting 8A2)
- PRSS21 (serine protease 21)
- CGA (glycoprotein hormones, alpha polypeptide)
- GSN (gelsolin)
- ZNF783 (zinc finger protein 783)
- CAMKK2 (calcium/calmodulin dependent protein kinase kinase 2)
- WDR55 (WD repeat domain 55)
- PTPN12 (protein tyrosine phosphatase non-receptor type 12)
- CATSPERZ (catsper channel auxiliary subunit zeta)
- PSD4 (pleckstrin and Sec7 domain containing 4)
- MEP1B (meprin A subunit beta)
- CALCRL (calcitonin receptor like receptor)
- SPRR1A (small proline rich protein 1A)
- LCT (lactase)
- TTLL7 (tubulin tyrosine ligase like 7)
- GIMAP5 (GTPase, IMAP family member 5)
- TDRKH (tudor and KH domain containing)
- ECE1 (endothelin converting enzyme 1)
- IMPG2 (interphotoreceptor matrix proteoglycan 2)
- SIRT5 (sirtuin 5)
- UBE2D1 (ubiquitin conjugating enzyme E2 D1)
- TECTA (tectorin alpha)
- MAPK7 (mitogen-activated protein kinase 7)
- SDHB (succinate dehydrogenase complex iron sulfur subunit B)
- CACNA1H (calcium voltage-gated channel subunit alpha1 H)
- ADAM19 (ADAM metallopeptidase domain 19)
- ARHGDIG (Rho GDP dissociation inhibitor gamma)
- MMP3 (matrix metallopeptidase 3)
- FASTKD2 (FASTK mitochondrial RNA regulator 2)
- PRM1 (protamine 1)
- NUPR1 (nuclear protein 1, transcriptional regulator)
- SULT2A1 (sulfotransferase family 2A member 1)
- ADGB (androglobin)
- SFI1 (SFI1 centrin binding protein)
- LDB3 (LIM domain binding 3)
- PRKAA2 (protein kinase AMP-activated catalytic subunit alpha 2)
- SLC16A5 (solute carrier family 16 member 5)
- MST1 (macrophage stimulating 1)
- CFLAR (CASP8 and FADD like apoptosis regulator)
- ATPAF2 (ATP synthase mitochondrial F1 complex assembly factor 2)
- EXOSC1 (exosome component 1)
- DKKL1 (dickkopf like acrosomal protein 1)
- MRPL41 (mitochondrial ribosomal protein L41)
- DGCR6L (DiGeorge syndrome critical region gene 6 like)
- ZIC3 (Zic family zinc finger 3)
- STATH (statherin)
- NUP88 (nucleoporin 88)
- MRPS18C (mitochondrial ribosomal protein S18C)
- CCDC57 (coiled-coil domain containing 57)

Decreased expression (97):
ABHD17B, ABHD4, ADCY7, ADGRG2, AFAP1, ALKBH4, ARHGAP5, ARHGDIB, ARHGEF1, ARRB2, ASPHD1, C21orf91, CAMKV, CD53, CEP162, CHST8, CIDEC, CLCN5, CLSPN, CYP1A1, DFFB, EEF2KMT, EIF5A2, ELAVL3, ERMAP,
EXOC6B, FAAH, FBXW12, FGGY, FLCN, FMO4, FUZ, GNAZ, GPX1, H1-5, H2AC14, H2AC16, HERC6, HIVEP3, HOXA5, HOXC5, IFI35, IFT140, IFT88, IL15RA, IL4R, KCNS1, KDM8, KIF13A, KRT83,
KYAT1, LDHB, LHX1, LINC03124, LLPH, LSM14B, LYZ, MEIS2, MMP15, MPO, NIPAL2, NT5E, NUDT18, ONECUT2, PCDHA6, PLEKHO2, PODXL2, PPP2R3B, RAB5B, RELN, REM1, RFTN1, RIPK1, SCGB2A2, SEC61A2,
SEMA4A, SLC12A8, SLC16A10, SLC67A1-AS, SOX3, THBS3, TMEM62, TOP6BL, TRMT9B, TRPC4AP, UBXN6, ULBP2, UPK3B, USP19, USP5, VASH2, WDR76, XRCC3, ZNF324, ZNF34, ZNF428, ZNF552
